# phenol

Organism: Homo sapiens
Source: Harmonizome dataset LINCS L1000 CMAP Chemical Perturbation Consensus Signatures
Set type: small molecule perturbation
Association: gene-small molecule associations by differential expression of gene following small molecule perturbation
Measurement: gene expression by L1000 assay

An organic hydroxy compound that consists of benzene bearing a single hydroxy substituent. The parent of the class of phenols. (Chemical Entities of Biological Interest Ontology, CHEBI_15882)

Decreased expression (1):
INPP4B
